Organism: Homo sapiens
Source: Harmonizome dataset Tahoe Therapeutics Tahoe 100M Perturbation Atlas
Set type: drug perturbation
Association: gene-drug perturbation associations by differential expression of gene following drug perturbation
Measurement: gene expression by RNA-seq

Increased expression (100):
- VCL (vinculin)
- CENPF (centromere protein F)
- HSP90AA1 (heat shock protein 90 alpha family class A member 1)
- TOP2A (DNA topoisomerase II alpha)
- ZFP36 (ZFP36 zinc finger CCCH-type)
- MKI67 (marker of proliferation Ki-67)
- PLEKHG2 (pleckstrin homology and RhoGEF domain containing G2)
- NPM1 (nucleophosmin 1)
- EGR1 (early growth response 1)
- GARS1 (glycyl-tRNA synthetase 1)
- FBL (fibrillarin rRNA 2'-O-methyltransferase)
- ENO1 (enolase 1)
- VMP1 (vacuole membrane protein 1)
- ELL2 (elongation factor for RNA polymerase II 2)
- HSPA9 (heat shock protein family A (Hsp70) member 9)
- MAP1B (microtubule associated protein 1B)
- SAMD4B (sterile alpha motif domain containing 4B)
- WEE1 (WEE1 G2 checkpoint kinase)
- PFN1 (profilin 1)
- SESN2 (sestrin 2)
- ARL6IP1 (ARL6 interacting reticulophagy regulator 1)
- FHL2 (four and a half LIM domains 2)
- LOC102724023 (glutamine amidotransferase class 1 domain containing 3B)
- MAP3K20 (mitogen-activated protein kinase kinase kinase 20)
- GOLT1A (golgi transport 1A)
- RPL3 (ribosomal protein L3)
- KTN1 (kinectin 1)
- FOSL1 (FOS like 1, AP-1 transcription factor subunit)
- BNIP3 (BCL2 interacting protein 3)
- RPL21 (ribosomal protein L21)
- ZSWIM6 (zinc finger SWIM-type containing 6)
- ATF6 (activating transcription factor 6)
- SMC1A (structural maintenance of chromosomes 1A)
- CBX3 (chromobox 3)
- RNASE1 (ribonuclease A family member 1, pancreatic)
- SRRM2 (serine/arginine repetitive matrix 2)
- KPNB1 (karyopherin subunit beta 1)
- PAF1 (PAF1 component of Paf1/RNA polymerase II complex)
- BIRC2 (baculoviral IAP repeat containing 2)
- SMC4 (structural maintenance of chromosomes 4)
- SLC7A11 (solute carrier family 7 member 11)
- MYADM (myeloid associated differentiation marker)
- EIF3K (eukaryotic translation initiation factor 3 subunit K)
- EIF2AK2 (eukaryotic translation initiation factor 2 alpha kinase 2)
- DNAJC5 (DnaJ heat shock protein family (Hsp40) member C5)
- TUBA1B (tubulin alpha 1b)
- RPS2 (ribosomal protein S2)
- TIMM50 (translocase of inner mitochondrial membrane 50)
- DSTN (destrin, actin depolymerizing factor)
- HMMR (hyaluronan mediated motility receptor)
- KLF6 (KLF transcription factor 6)
- ASPM (assembly factor for spindle microtubules)
- STAT1 (signal transducer and activator of transcription 1)
- HDGF (heparin binding growth factor)
- MYPN (myopalladin)
- CKAP2 (cytoskeleton associated protein 2)
- SEMA3C (semaphorin 3C)
- SUPT16H (SPT16 homolog, facilitates chromatin remodeling subunit)
- KIF4A (kinesin family member 4A)
- MTHFD2 (methylenetetrahydrofolate dehydrogenase (NADP+ dependent) 2, methenyltetrahydrofolate cyclohydrolase)
- SERBP1 (SERPINE1 mRNA binding protein 1)
- EEF1A1 (eukaryotic translation elongation factor 1 alpha 1)
- TGOLN2 (trans-golgi network protein 2)
- PDLIM5 (PDZ and LIM domain 5)
- HSPD1 (heat shock protein family D (Hsp60) member 1)
- ARHGAP29 (Rho GTPase activating protein 29)
- CD55 (CD55 molecule (Cromer blood group))
- TPX2 (TPX2 microtubule nucleation factor)
- SRSF4 (serine and arginine rich splicing factor 4)
- NACA (nascent polypeptide associated complex subunit alpha)
- KAT6B (lysine acetyltransferase 6B)
- POTEF (POTE ankyrin domain family member F)
- YBX3 (Y-box binding protein 3)
- LRP11 (LDL receptor related protein 11)
- DEK (DEK proto-oncogene)
- HSPE1 (heat shock protein family E (Hsp10) member 1)
- FLOT1 (flotillin 1)
- ASNS (asparagine synthetase (glutamine-hydrolyzing))
- RPL32 (ribosomal protein L32)
- DDX18 (DEAD-box helicase 18)
- PRR13 (proline rich 13)
- PSMA7 (proteasome 20S subunit alpha 7)
- TXNRD1 (thioredoxin reductase 1)
- RPL7 (ribosomal protein L7)
- PA2G4 (proliferation-associated 2G4)
- PHLDA1 (pleckstrin homology like domain family A member 1)
- IL6ST (interleukin 6 cytokine family signal transducer)
- RAD23A (RAD23 nucleotide excision repair protein A)
- ATF3 (activating transcription factor 3)
- EIF5B (eukaryotic translation initiation factor 5B)
- EEF2 (eukaryotic translation elongation factor 2)
- STMN1 (stathmin 1)
- NCOA7 (nuclear receptor coactivator 7)
- MRTFA (myocardin related transcription factor A)
- DNAJC8 (DnaJ heat shock protein family (Hsp40) member C8)
- SET (SET nuclear proto-oncogene)
- FAU (FAU ubiquitin like and ribosomal protein S30 fusion)
- PSAT1 (phosphoserine aminotransferase 1)
- MYL6 (myosin light chain 6)
- CCT2 (chaperonin containing TCP1 subunit 2)

Decreased expression (100):
- SERPINE1 (serpin family E member 1)
- AHNAK (AHNAK nucleoprotein)
- KCNMA1 (potassium calcium-activated channel subfamily M alpha 1)
- VIM (vimentin)
- TRIO (trio Rho guanine nucleotide exchange factor)
- THSD4 (thrombospondin type 1 domain containing 4)
- SMAD3 (SMAD family member 3)
- FMNL2 (formin like 2)
- FNDC3B (fibronectin type III domain containing 3B)
- MACF1 (microtubule actin crosslinking factor 1)
- HNRNPA2B1 (heterogeneous nuclear ribonucleoprotein A2/B1)
- HSPA5 (heat shock protein family A (Hsp70) member 5)
- MYOF (myoferlin)
- HMGA2 (high mobility group AT-hook 2)
- HSP90B1 (heat shock protein 90 beta family member 1)
- EEPD1 (endonuclease/exonuclease/phosphatase family domain containing 1)
- CRIM1 (cysteine rich transmembrane BMP regulator 1)
- SEPTIN9 (septin 9)
- RPS16 (ribosomal protein S16)
- SLC35F3 (solute carrier family 35 member F3)
- NAV2 (neuron navigator 2)
- DST (dystonin)
- SPAG9 (sperm associated antigen 9)
- PTK2 (protein tyrosine kinase 2)
- ASAP2 (ArfGAP with SH3 domain, ankyrin repeat and PH domain 2)
- PDE10A (phosphodiesterase 10A)
- NHSL1 (NHS like 1)
- OGA (O-GlcNAcase)
- ATG7 (autophagy related 7)
- CTBP2 (C-terminal binding protein 2)
- HSPG2 (heparan sulfate proteoglycan 2)
- ITGA2 (integrin subunit alpha 2)
- ZCCHC7 (zinc finger CCHC-type containing 7)
- ASPH (aspartate beta-hydroxylase)
- RERE (arginine-glutamic acid dipeptide repeats)
- PRG2 (proteoglycan 2, pro eosinophil major basic protein)
- ACTN4 (actinin alpha 4)
- TANC2 (tetratricopeptide repeat, ankyrin repeat and coiled-coil containing 2)
- AFAP1 (actin filament associated protein 1)
- APLP2 (amyloid beta precursor like protein 2)
- ZEB1 (zinc finger E-box binding homeobox 1)
- MAML3 (mastermind like transcriptional coactivator 3)
- TM4SF1 (transmembrane 4 L six family member 1)
- IGF1R (insulin like growth factor 1 receptor)
- TNS3 (tensin 3)
- NF1 (neurofibromin 1)
- ICAM1 (intercellular adhesion molecule 1)
- SUPT5H (SPT5 homolog, DSIF elongation factor subunit)
- ITPR2 (inositol 1,4,5-trisphosphate receptor type 2)
- UACA (uveal autoantigen with coiled-coil domains and ankyrin repeats)
- CMIP (c-Maf inducing protein)
- CANX (calnexin)
- ITGA3 (integrin subunit alpha 3)
- ANKRD11 (ankyrin repeat domain 11)
- AGAP1 (ArfGAP with GTPase domain, ankyrin repeat and PH domain 1)
- NPAS2 (neuronal PAS domain protein 2)
- HNRNPL (heterogeneous nuclear ribonucleoprotein L)
- TPT1 (tumor protein, translationally-controlled 1)
- SDK1 (sidekick cell adhesion molecule 1)
- EFNA5 (ephrin A5)
- IGF2BP2 (insulin like growth factor 2 mRNA binding protein 2)
- MORF4L2 (mortality factor 4 like 2)
- HIVEP3 (HIVEP zinc finger 3)
- AFDN (afadin, adherens junction formation factor)
- APP (amyloid beta precursor protein)
- EXT1 (exostosin glycosyltransferase 1)
- SCD (stearoyl-CoA desaturase)
- EGFR (epidermal growth factor receptor)
- WSB1 (WD repeat and SOCS box containing 1)
- NAP1L1 (nucleosome assembly protein 1 like 1)
- LPP (LIM domain containing preferred translocation partner in lipoma)
- SDCCAG8 (SHH signaling and ciliogenesis regulator SDCCAG8)
- SBF2 (SET binding factor 2)
- SLC4A7 (solute carrier family 4 member 7)
- ACTG1 (actin gamma 1)
- LRRFIP1 (LRR binding FLII interacting protein 1)
- MYO10 (myosin X)
- SMG1 (SMG1 nonsense mediated mRNA decay associated PI3K related kinase)
- IMMP2L (inner mitochondrial membrane peptidase subunit 2)
- SNX14 (sorting nexin 14)
- ASAP1 (ArfGAP with SH3 domain, ankyrin repeat and PH domain 1)
- PRSS23 (serine protease 23)
- DYNC1H1 (dynein cytoplasmic 1 heavy chain 1)
- MARCHF6 (membrane associated ring-CH-type finger 6)
- HIPK2 (homeodomain interacting protein kinase 2)
- RASA3 (RAS p21 protein activator 3)
- TBC1D8 (TBC1 domain family member 8)
- SPTBN1 (spectrin beta, non-erythrocytic 1)
- CSNK1A1 (casein kinase 1 alpha 1)
- ATM (ATM serine/threonine kinase)
- GNB1 (G protein subunit beta 1)
- PTPRJ (protein tyrosine phosphatase receptor type J)
- BIRC6 (baculoviral IAP repeat containing 6)
- RPL11 (ribosomal protein L11)
- ZMYND8 (zinc finger MYND-type containing 8)
- COL18A1 (collagen type XVIII alpha 1 chain)
- CAVIN1 (caveolae associated protein 1)
- HMGA1 (high mobility group AT-hook 1)
- RPL37A (ribosomal protein L37a)
- TAF1D (TATA-box binding protein associated factor, RNA polymerase I subunit D)

Set: APTO-253_PANC-1
APTO-253 perturbation in PANC-1 cell line (Tahoe Therapeutics)
